Organism: Homo sapiens
Source: Harmonizome dataset CM4AI KOLF21J CRISPRi Gene Perturbation Atlas
Set type: gene perturbation
Association: gene-gene perturbation associations by differential expression of gene A following perturbation of gene B
Measurement: gene expression by RNA-seq

Increased expression (231):
TLE6, IL11RA, NPAP1, FGD2, ZNF503, COLEC10, GPR162, GPR52, SLC26A7, NPPB, MYBPHL, CD6, ABCC9, GGT5, OAS3, RAB44, OR2A1, FAM153A, TSSK4, CFHR3, HRH1, RNF17, ZNF208, SCN2B, SLC46A3,
TRPV5, TNS4, KCNE4, CRIPT, MEIKIN, LGI3, MYL4, TPPP, ITIH4, SMTNL1, RFPL2, ARSF, KLRK1, MC4R, ANKRD22, PPBP, CYP2E1, BTC, DSG3, SLC15A5, SSTR4, ZNF804B, ITK, DEFB109B, GPR35,
MGAM, MGAT4D, RHCE, DPP4, FIMP1, TAF9B, TBC1D3L, MYL10, BEND2, AVPR1A, ZAR1, LOC124902436, DNAAF6, ODAPH, RTL5, KASH5, AJM1, GUCY1A1, SQOR, HBG1, IMPG2, UGT2B4, C15orf62, GDF10, AWAT1,
TLR7, NHLRC4, TACSTD2, NPIPB9, OR8D4, ANKRD42-DT, DSG1, IAPP, MIP, UBL4B, CCDC42, DLK1, TMEM119, UTS2, CCR1, SPDYC, ARHGEF38, APOBEC1, RUNX3, CCR6, SSH2, VTCN1, GPR50, CEACAM16, CMTM2,
DES, IL40, CSDC2, LRRC46, VWA3A, OR1B1, OR13A1, MAEL, FUT5, SLITRK6, ADGRF1, EGR3, LRRK2, FADS6, EPX, PLGLB1, P2RY13, KCNK9, SLC32A1, WFDC9, C11orf16, NIPAL4, TRIM55, FIBIN, DRD5,
BAHCC1, TAS2R50, LRRIQ3, TIGD3, ERICH4, RGS11, LMOD2, GJE1, HSD17B13, UBQLNL, SYNE3, AQP8, C2CD4D, CDH17, IRX4, QRFP, POU5F2, EVI2A, LRRC25, ICAM2, KIF19, OR10G3, C11orf87, MOBP, ANGPTL7,
FAIM2, SOX30, TGM1, GFI1B, OR14A16, ITPKA, CHAT, SLC8A1, FOXP3, FKBP1C, SCNN1B, SMPD1, SIGLEC15, PRSS21, CCNO, CA5A, OTP, SLC20A2, IGFBP7, SRP54, SP6, PNMA1, ACD, GINS2, SF3B3,
RNPEPL1, PCDHB15, DDI2, GNB1L, LRAT, H3C6, RASGEF1C, ANTXR1, ABCG5, TMPPE, UCP3, ARSJ, FBXL16, ORC2, NR4A1, RPL3L, AIFM3, ZBTB42, DCP2, WSB2, NIPSNAP3B, ACTN4, TDO2, SZRD1, ZNHIT2,
TRMT10B, ATP11C, WDR41, GPRASP1, FAT1, CADM2, THPO, TGFB3, MEIS2, ADAM33, FBH1, PCDHB13, MAPK15, GP1BA, ZNF561, SORCS2, ARL8B, A2ML1, TSEN15, TPRG1L, SLC19A3, XPO6, IFRD1, CORO1B, NCKAP1,
MACC1, ZBTB34, CACNA1G, LAP3, SPECC1L, DAZAP2

Decreased expression (104):
- SLC39A5 (solute carrier family 39 member 5)
- RXFP1 (relaxin family peptide receptor 1)
- STKLD1 (serine/threonine kinase like domain containing 1)
- PCDHGA10 (protocadherin gamma subfamily A, 10)
- KCNH4 (potassium voltage-gated channel subfamily H member 4)
- SCRG1 (stimulator of chondrogenesis 1)
- GREB1L (GREB1 like retinoic acid receptor coactivator)
- TUBA3D (tubulin alpha 3d)
- CHRNA10 (cholinergic receptor nicotinic alpha 10 subunit)
- PRAM1 (PML-RARA regulated adaptor molecule 1)
- ZNF575 (zinc finger protein 575)
- GJD3 (gap junction protein delta 3)
- AZU1 (azurocidin 1)
- MEIOB (meiosis specific with OB-fold)
- RAPSN (receptor associated protein of the synapse)
- GLIS1 (GLIS family zinc finger 1)
- LILRB3 (leukocyte immunoglobulin like receptor B3)
- CACNA1I (calcium voltage-gated channel subunit alpha1 I)
- IFI6 (interferon alpha inducible protein 6)
- PAX5 (paired box 5)
- WAS (WASP actin nucleation promoting factor)
- KRTAP13-4 (keratin associated protein 13-4)
- VPREB3 (V-set pre-B cell surrogate light chain 3)
- MUC6 (mucin 6, oligomeric mucus/gel-forming (gene/pseudogene))
- FOXG1 (forkhead box G1)
- ACE (angiotensin I converting enzyme)
- SLC6A12 (solute carrier family 6 member 12)
- P2RX3 (purinergic receptor P2X 3)
- CSP2 (CS pseudogene 2)
- DRC5 (dynein regulatory complex subunit 5)
- RRH (retinal pigment epithelium-derived rhodopsin homolog)
- RAG1 (recombination activating 1)
- PCDHAC1 (protocadherin alpha subfamily C, 1)
- HJV (hemojuvelin BMP co-receptor)
- FMO1 (flavin containing dimethylaniline monoxygenase 1)
- SLC7A9 (solute carrier family 7 member 9)
- NPNT (nephronectin)
- F5 (coagulation factor V)
- RNF157 (ring finger protein 157)
- ZBTB49 (zinc finger and BTB domain containing 49)
- ATP2B2 (ATPase plasma membrane Ca2+ transporting 2)
- SYT7 (synaptotagmin 7)
- DDX17 (DEAD-box helicase 17)
- CENPF (centromere protein F)
- CAMKMT (calmodulin-lysine N-methyltransferase)
- STUM (stum, mechanosensory transduction mediator homolog)
- CALU (calumenin)
- CAMTA2 (calmodulin binding transcription activator 2)
- DTNBP1 (dystrobrevin binding protein 1)
- PTBP3 (polypyrimidine tract binding protein 3)
- ATMIN (ATM interactor)
- PLCG1 (phospholipase C gamma 1)
- ZNF706 (zinc finger protein 706)
- FAM171A2 (family with sequence similarity 171 member A2)
- LYG2 (lysozyme g2)
- PTH2R (parathyroid hormone 2 receptor)
- GPHA2 (glycoprotein hormone subunit alpha 2)
- DPH2 (diphthamide biosynthesis 2)
- MYOM1 (myomesin 1)
- ANKRD45 (ankyrin repeat domain 45)
- RSAD1 (radical S-adenosyl methionine domain containing 1)
- RPS25 (ribosomal protein S25)
- RNF115 (ring finger protein 115)
- EOLA1 (endothelium and lymphocyte associated ASCH domain 1)
- IFI16 (interferon gamma inducible protein 16)
- C17orf100 (chromosome 17 open reading frame 100)
- UAP1L1 (UDP-N-acetylglucosamine pyrophosphorylase 1 like 1)
- HMMR (hyaluronan mediated motility receptor)
- SERINC5 (serine incorporator 5)
- SCARF1 (scavenger receptor class F member 1)
- ANKRD65 (ankyrin repeat domain 65)
- MIEF2 (mitochondrial elongation factor 2)
- PNMT (phenylethanolamine N-methyltransferase)
- SH3GL3 (SH3 domain containing GRB2 like 3, endophilin A3)
- PLOD2 (procollagen-lysine,2-oxoglutarate 5-dioxygenase 2)
- EPB41L4B (erythrocyte membrane protein band 4.1 like 4B)
- SEPTIN7 (septin 7)
- ZNF44 (zinc finger protein 44)
- AHSG (alpha 2-HS glycoprotein)
- ECE2 (endothelin converting enzyme 2)
- BMI1 (BMI1 proto-oncogene, polycomb ring finger)
- TOR4A (torsin family 4 member A)
- GULP1 (GULP PTB domain containing engulfment adaptor 1)
- PRPF3 (pre-mRNA processing factor 3)
- TMEM63A (transmembrane protein 63A)
- MCOLN2 (mucolipin TRP cation channel 2)
- TSTD2 (thiosulfate sulfurtransferase like domain containing 2)
- PRSS50 (serine protease 50)
- PIAS3 (protein inhibitor of activated STAT 3)
- GPNMB (glycoprotein nmb)
- TMPRSS11E (transmembrane serine protease 11E)
- SLC47A2 (solute carrier family 47 member 2)
- POU2F3 (POU class 2 homeobox 3)
- STIL (STIL centriolar assembly protein)
- SCHIP1 (schwannomin interacting protein 1)
- CCNQ (cyclin Q)
- TRERF1 (transcriptional regulating factor 1)
- ATXN7L2 (ataxin 7 like 2)
- UNC13D (unc-13 homolog D)
- ASIC2 (acid sensing ion channel subunit 2)
- PMS1 (PMS1 homolog 1, mismatch repair system component)
- FGD1 (FYVE, RhoGEF and PH domain containing 1)
- CYBA (cytochrome b-245 alpha chain)
- KIF23 (kinesin family member 23)

Gene list: LCAT
lecithin-cholesterol acyltransferase. This gene encodes the extracellular cholesterol esterifying enzyme, lecithin-cholesterol acyltransferase. The esterification of cholesterol is required for cholesterol transport. Mutations in this gene have been found to cause fish-eye disease as well as LCAT deficiency. [provided by RefSeq, Jul 2008] (NCBI Entrez Gene Database, 3931)
